Organism: Mus musculus
Source: Enrichr library Drug Perturbations from GEO
Set type: genes differentially expressed after treatment with a drug or compound
Resource: http://www.ncbi.nlm.nih.gov/geo/

Up-regulated or higher (318):
5330406M23Rik, Abcb1b, Abcc4, Acaa2, Acta2, Actg2, Adam12, Adh1, Adh5, Adh7, Agr2, Akr1b7, Akr1c18, Angptl7, Ano1, Ano6, Anxa5, Aqp5, Asph, Atf1, Atp1b1, Atp5f1a, Atp5f1b, Atp5f1e, Atp5mc3,
Atp5mj, Atp5pf, Atp5po, B2m, Bag1, Bex3, C1qb, C2, Calm1, Calr, Cat, Cav1, Ccl21a, Ccl9, Cct6a, Cd81, Cdc7, Cdo1, Ces1d, Cgref1, Chad, Cldn2, Clic4, Cnbp, Cnn1,
Cnn2, Col1a1, Col1a2, Col3a1, Col4a1, Col4a2, Col5a2, Col6a1, Col6a2, Col6a3, Cox5b, Cox6a1, Cox6b1, Cox7a2, Cpe, Creld2, Csf1, Csrp1, Cst3, Ctla2b, Ctsd, Ctsh, Ctss, Ctsz, Cuzd1,
Cxcl15, Cxcl17, Cyp2e1, D17H6S56E-5, Dcn, Ddit4, Dnajb1, Dpep1, Dpt, Dpy30, Dstn, Dynlrb1, E430024C06RIK, Eef1g, Efemp1, Ehf, Eif3e, Eif3i, Eif5a, Elovl5, Emb, Etfa, Fabp4, Fam168b, Fam3b,
Fam3d, Fhip2b, Fkbp9, Fstl1, Fth1, Fubp3, Gapdh, Gas1, Glul, Cycs, Gm10268, Gm10269, Gm10335, Gm10709, Gm11847, Gm12191, Gm12508, GM19586, Gm2a, Gm3150, Gm6788, Gm7536, Gm8225, GM9817, Golm1,
Gpx3, Gsn, Gstp1, Guca2b, H2bc4, H3c14, H6pd, Havcr1, Hexa, Higd1c, Hsd11b2, Hsp90b1, Hspa1b, Hspa5, Hspb1, Hspd1, Hspe1, Hsph1, Ifi205, Ifi211, Ifitm2, Ifitm3, Igfbp7, Igha, Igkv6-23,
Igkv8-30, Il33, Insig1, Irf2bp2, Isg20, Itln1, Itm2c, Jchain, Kcne3, Kcne4, Kdelr2, Krt15, Krtcap2, Lama4, Lamb1, Lcn2, Lgals1, Llph, LOC100048884, LOC100504128, Lpl, Lrrc58, Ltbp1, Lum, Ly6a,
Ly6e, Lyz1, Lyz2, Mansc1, Mcm6, Mfge8, Mgst1, Mmp15, Mmp23, Mptx1, Msl3, Muc5b, Mup10, Mup7, Myadm, Ndrg2, Ndufa13, Ndufa2, Ndufaf2, Ndufb11, Ndufb5, Ndufb6, Ndufb9, Nfkbia, Nptx1,
Nucb2, Ogn, Olfm4, Olfml3, Ost4, Oxct1, P4hb, Paics, Pak4, Pde3b, Pdia3, Pebp1, Pf4, Pfn1, Pglyrp1, Pigr, Pik3r1, Pim3, Pla1a, Plac9, Postn, Ppa1, Ppib, Pttg1ip, Pmp22,
Rab15, Rack1, Ran, Rapgef3, Rcn1, Rer1, Rfk, Rnase4, Rnaset2b, Rnf128, Rpl10, Rpl10a, Rpl11, Rpl12, Rpl14-ps1, Rpl15, Rpl17-ps10, Rpl18a, Rpl19, Rpl22l1, Rpl23a, Rpl32, Rpl35, Rpl36, Rpl37a,
Rpl37rt, Rpl39, Rpl41, Rpl7, Rpl7a, Rpl8, Rplp2, Rps11, Rps15, Rps15a, Rps16-ps2, Rps18, Rps24, Rps25, Rps27rt, Rps29, Rps3a1, Rpsa, Rrs1, Rsl24d1, Rxfp1, S100a10, S100a11, S100a4, S100a6,
Sat1, Selenop, Sema3c, Serping1, Serpinh1, Sfrp4, Sgk1, Sgms2, Slc12a2, Slc14a1, Slc25a4, Slc25a5, Slc39a8, Slc52a3, Slpi, Snrpg, Sparc, Sppl2a, Sprr2f, Sptssa, Sptssb, Srgn, St3gal1, Suco, Sycn,
Tceal9, Tgfb2, Thy1, Tma7, Tmed3, Tmem176a, Tmem176b, Tmprss4, Tmx1, Tubb2a, Uba52, Ugt2b34, Uqcrc2, Vim, Vkorc1, Wfdc2, Zcchc9, Zg16

Down-regulated or lower (282):
2610005L07Rik 6820431F20Rik Ablim3 Abracl Actb Actr2 Adm Ahnak AI467606 Aldh3a1 Alpl Anxa1 Anxa2 Aoc1 Aqp3 Arg1 Atp6v1d Avil AY036118 Basp1 BC100530 Bcap31 Bcas1 Bcat1 Bex1
Bhlhe40 C3 Calml3 Cbr2 Ccl6 Cd24a Cdca8 Cdk16 Cep19 Ces2g Cfd Cfl1 Cftr Chchd10 Chmp5 Clca1 Clk1 Cmpk1 Cops9 Crabp2 Cstb Ctla2a Ctnnb1 Cxcl5 Dbi
Ddx17 Dnajc7 Dsc2 Dsp Dvl1 Eef1d Ehd4 Eif1 Eif4a2 Epcam Erdr1x Ero1a F3 F630007L15Rik Fam25a Fat1 Fcgbp Fcna Flna Fosl2 Fry Fus Gas5 Gjb2 Gltp
Gm13363 Gm13430 Gm14434 GM19420 Gm19579 GM20249 Gm2710 Gm2897 Gm3373 Gm3579 Gm4076 Gm5805 Gm8203 Gm94 Gng12 Gpbp1l1 Gpx1 Grina Gsdmc Gsdmc2 Gsta4 Gstm1 Gsto1 H19 H2aj
H2az1 H2bc13 H3f5 Has2 Hba-a2 Hbb-b1 Hbb-y Hexb Higd1a Hmgb1 Hmgb1l Hmgcs1 Hmgn3 Hnrnpk Idi1 Igfbp5 Il1r2 Jdp2 Jund Kap Kcnj16 Klf4 Klk1 Klk1b9 Krcc1
Krt10 Krt13 Krt14 Krt18 Krt5 Krt6a Krt6b Krt8 Lamtor1 Lmo7 LOC100044627 LOC100503721 LOC100504949 LOC100505062 Lratd1 Ltf Luc7l3 Lypd2 Macc1 Maged2 Mal Malat1 Map1lc3a MARC2 Marchf8
Micu2 Mki67 Mocs2 Morf4l1-ps1 Morf4l2 Pfn2 Mrpl39 Mrps18c Mt2 Myh3 Myh8 Myl6 Myl9 Mylk Ndufb7 Neat1 Nherf1 Nnt Npm1 Oaz1 Ostm1 Pabpn1 Padi1 Padi2 Padi4
Pcolce2 Pcp4 Pdcd4 Pdlim4 Perp Pgd Pgr Pkm Pkp1 Plagl1 Pnisr Pof1b Polr2g Ppia Ppp2r1a Prap1 Prdx5 Prpf19 Prr13 Psmb7 Ptms Rapgefl1 Rbx1 Rep15 Rhoc
Rnd3 Rpl13a Rpl14 Rpl17 Rpl18 Rpl23 Rpl26 Rpl27 Rpl31 Rpl31-ps12 Rpl36a Rpl5 Rpl6 Rpl9 Rps12 Rps14 Rps17 Rps18-ps6 Rps20 Rps21 Rps23 Rps27a Rps28 Rps5 Rps8
Rsph3b Rtn4 Runx1 S100a14 S100a16 Scd1 Sdc1 Sdc4 Sdf2 Selenow Serf2 Serpinb11 Serpinb5 Sfpq Sfrp2 Spp1 Sgpp1 Slc2a1 Slc35a1 Slc44a2 Snhg8 Snord104 Acat2 Sod1 Sprr1a Sprr2a1
Srsf1 Stmn1 Sv2b Tab2 Tagln Tent5a Tff1 Tgm2 Tgoln2 Thrsp Tkt Tmbim6 Tmsb10 Tmsb4x Tnnc2 Tpm1 Tpt1 Trp53inp2 Tuba4a Tubb2b Tvp23b Ubxn1 Usp4 Vcp Vdac1
Vdac2 Wfdc18 Xist Ypel2 Zfand5 Zfp36l1

Gene list: medroxyprogesterone acetate DB00603 mouse GSE10392 sample 2779
Study: GSE10392
